Genes Up-Regulated In Medulla Of 28 Week Old Atxn 1 154Q/2Q KI Mice Treated With ASO Vs Vehicle GSE114674
Mus musculus, Enrichr library HDSigDB Mouse 2021

Study: GSE114674
Set type: gene signatures collected for Huntington's disease research
Resource: https://www.hdinhd.org/

Genes (625):
Abcc12, Abcd2, Abhd3, Acad9, Acot11, Acsl3, Acsl6, Acss1, Acss2, Acvr1c, Adam1a, Adamts2, Adamts9, Adamtsl4, Adap1, Adarb1, Adcyap1r1, Adm, Adora1, Adra2a, Adra2c, Agt, Ahcyl1, Ak4, Aldh1a7,
Aldoc, Als2cl, Amhr2, Ankrd27, Ankrd63, Aoc1l1, Apoe, Aqp4, Arc, Arhgap11a, Arhgap9, Arhgef19, Arhgef26, Arsg, Asic1, Asic4, Aspa, Aspg, Asrgl1, Atl2, Atp1a2, Atp1b2, Baalc, Bace1, Bcan,
Bhlhe40, Bhlhe41, Bicd2, Btbd16, Btbd17, C1qa, C1qb, C1qc, C1ql1, C1ql2, C2cd4d, C3, C3ar1, Cables1, Cabp7, Cacna1i, Calb2, Camkk2, Castor1, Cbln4, Cbs, Cbx6, Ccdc121rt2, Ccdc184, Ccdc190,
Ccdc33, Ccdc78, Ccdc85c, Ccdc89, Cck, Cd14, Cd38, Cd48, Cd68, Cd84, Cdc42ep2, Cdc42ep4, Cdh22, Cdhr3, Cdhr4, Cdk19, Cebpa, Cenpm, Cerk, Cfap100, Cfap57, Chst1, Chst2, Cideb, Cipc,
Cited1, Cldn11, Clec7a, Clmn, Cmklr1, Cmtm5, Cnga1, Cnih3, Cntfr, Coro2b, Cpe, Cplx2, Cpne7, Cpne9, Crh, Cripto, Crtac1, Cryba2, Csdc2, Csf3r, Cst7, Ctss, Cyp11a1, Cyth4, Dao,
Dbp, Dbx2, Dcaf12, Ddah1, Ddhd1, Ddit4l, Depdc1b, Derl3, Desi1, Dglucy, Dhcr7, Dio1, Dio2, Diras2, Disp3, Dmkn, Dmp1, Dnah10, Dnah5, Dock8, Dpy19l1, Drc12, Drd2, Dusp19, Ednrb,
Efcab14, Efhd1, Efhd2, Elf5, Elmo2, Elovl1, Elovl6, Eml1, Endou, Enho, Entpd2, Epha2, Epn2, Epop, Eps8, Epx, Erbb3, Erbin, Ethe1, Etnppl, Eva1a, Extl1, F3, Fa2h, Fabp5,
Fads1, Fads2, Fam107a, Fam131c, Fam171a2, Fam178b, Fam20a, Fam20c, Fam216b, Fam221b, Fam227b, Fam53b, Fam78a, Fam78b, Farp1, Fastkd2, Fbln7, Fbxw7, Fcgr2b, Fev, Fgfr2, Fgfr3, Fjx1, Fmnl1, Fnbp1,
Fndc5, Foxn3, Frmd8, Fxyd3, Gal3st1, Galnt9, Gamt, Garem2, Gask1a, Gch1, Gchfr, Gcnt1, Gdnf, Gdpd2, Gfap, Gfod1, Gid4, Gja1, Gjb6, Gjc3, Glud1, Glul, Gna12, Gna13, Gon7,
Gpam, Gpd1, Gpr139, Gpr17, Gpr26, Gpr37l1, Gpr88, Gprc5b, Gpt, Grifin, Grm2, Grm3, Grm4, Grn, Gsg1l, Gstm2, Hacd2, Hcn2, Hey1, Hlf, Hrh1, Hrh3, Hs3st2, Hsd11b1, Htr1a,
Htr1b, Htr1d, Htra1, Idi1-ps1, Ier5l, Igdcc4, Igf1, Igfbp5, Ighm, Igsf21, Il1rap, Il33, Ilrun, Insyn1, Ip6k3, Irf2bpl, Irf8, Itgax, Itgb2l, Itih3, Itpkb, Ivns1abp, Jph4, Kcna6, Kcnc1,
Kcnc4, Kcng4, Kcnip3, Kcnj10, Kcnj11, Kcnj12, Kcnj16, Kcnj9, Kcnk10, Kcnk13, Kcnmb1, Kcnn1, Kcnn2, Kctd17, Kctd21, Kctd3, Kctd5, Kif13b, Kif5a, Kif5c, Kirrel3, Klhdc8a, Klk6, Klk8, Laptm5,
Lasp1, Lcat, Lfng, Lgi4, Lif, Lin7a, Lingo1, Lix1, Llgl1, Lmo1, Lnx1, Lpl, Lpo, Lrat, Lrig1, Lrp2, Lrp4, Lrrc4b, Lrrc71, Lrrc75a, Lrrc8a, Lurap1, Ly6g6e, Ly86, Ly9,
Lyg2, Lypd1, Mab21l1, Mal, Mall, Map6d1, Marchf11, Marco, Mcf2, Mcf2l, Mdfi, Mdga1, Megf11, Metrn, Mfap3l, Mfhas1, Mfng, Mgat5b, Micall1, Mid1ip1, Mmd2, Mme, Mmp12, Mmp15, Mmp17,
Mobp, Mreg, Mro, Msmo1, Mtarc1, Mthfd2, Mtss2, Mvd, Myo1f, Myoc, Myorg, Ncan, Ndrg2, Nebl, Nectin1, Nes, Neto2, Nfam1, Ngef, Nhlrc4, Ninj2, Nkain4, Nmnat2, Nnat, Nos2,
Npas1, Npepps, Npl, Nppc, Nptx2, Npy4r, Nr1d1, Nr1d2, Nrarp, Nt5m, Ntm, Ntrk1, Ntrk2, Ntsr2, Nuak1, Nuak2, Nuf2, Nup50, Nwd1, Nxph3, Nxph4, Olfm1, Opn3, P2ry6, Pacs2,
Padi2, Paqr4, Paqr6, Paqr7, Paqr8, Pcdh8, Pcdhac1, Pcp4, Pde8a, Pdlim2, Pex5l, Pfpl, Pgbd5, Phka1, Phkb, Phkg1, Phlpp1, Phtf1, Phyhipl, Pi15, Pid1, Piga, Pigs, Pik3c2b, Pitpnc1,
Piwil2, Pklr, Pkp1, Pkp4, Pla2g7, Plau, Plcb2, Plcxd2, Plekha8, Plekhm2, Plekho2, Plp1, Plpp3, Plpp4, Pls1, Plxnb1, Pm20d1, Pmepa1, Pmp22, Pnoc, Ppp1r3c, Ppp1r9b, Ppp2r2c, Prima1, Prkag3,
Prnp, Proca1, Prr18, Prr29, Prss35, Psd2, Ptch1, Ptprc, Pwwp2b, Pycr1, Qdpr, Rab15, Rab37, Rab7b, Rap1gap2, Rapgef3, Rapgef5, Rarres1, Rasal1, Rasal3, Rasd1, Rasl10b, Rassf2, Rcn2, Rgcc,
Rgs6, Rgs8, Rhobtb2, Rhog, Rhoq, Rida, Rims4, Rmnd1, Rnase1, Rpp25, Rrm2, Rtn4r, S1pr1, S1pr3, Sack1d, Saxo4, Scamp5, Scrt2, Sdc3, Sdc4, Sds, Sec14l2, Sel1l3, Sema7a, Septin5,
Serpind1, Serpinf2, Sfrp5, Sfxn5, Sgpp2, Sh3bp2, Sh3bp5l, Sh3pxd2b, Shisa4, Slain1, Slc11a1, Slc14a1, Slc14a2, Slc1a2, Slc1a4, Slc20a1, Slc22a3, Slc24a4, Slc25a18, Slc25a22, Slc25a25, Slc26a3, Slc41a1, Slc4a4, Slc66a1,
Slc6a11, Slc6a4, Slc6a8, Slc6a9, Slc7a10, Slco3a1, Smad7, Smox, Smyd1, Snrk, Sorcs2, Sox21, Spag5, Sparc, Sparcl1, Spp1, Spsb4, Srl, Ssbp3, Sstr2, St3gal1, St3gal2, St3gal4, St6galnac3, St8sia2,
Stac, Stc1, Stoml3, Styk1, Sv2b, Syn2, Sypl2, Syt7, Taf13, Tafa1, Tafa4, Tarm1, Tbc1d10b, Tbc1d16, Tef, Tektl1, Tesc, Tesk2, Tgfb3, Them4, Thrsp, Tifab, Timp4, Tlcd1, Tlcd3a,
Tlcd3b, Tlr7, Tmc7, Tmcc2, Tmem151b, Tmem212, Tmem229a, Tmem229b, Tmem273, Tmem47, Tmem50b, Tmod1, Tnfaip2, Tnfaip6, Tpbgl, Tph2, Tppp, Tprkb, Trac, Trak1, Trem2, Tril, Trim59, Trnp1, Trpv6,
Tsc22d3, Tspan2, Tspan7, Tst, Ttll8, Ttpa, Ttyh1, Ttyh3, Tuba8, Tyro3, Ube2ql1, Ubl4a, Ucma, Unc5b, Uox, Usp53, Vav1, Vsir, Vwa1, Wnt7b, Wnt8b, Wrap53, Ybx2, Ypel2, Zfpm1
